Organism: Mus musculus
Source: Enrichr library TF Perturbations Followed by Expression
Set type: genes differentially expressed after knockdown, knockout, mutation or overexpression of the named gene
Resource: http://www.ncbi.nlm.nih.gov/geo/

Up-regulated or higher (165):
Aard Abracl Acaa2 Acsbg1 Akr1a1 Alad Aldh1a1 Amhr2 Ap2m1 Atp5mc3 B2m B4galt1 Bhmt Brk1 C1qb C3 Cd81 Chchd10 Chchd2 Clu Col4a2 Col6a1 Cox6a1 Cox6b1 Cst3
Cstb Ctsd Dbi Dstn Ech1 Eci2 Ecm1 Eef1b2 Elovl5 Ephx1 Fkbp3 Fth1 Fxyd6 Gapdh Gcsh Gpx1 Gsta4 Gstm1 Gstm2 Gstp1 H2bc4 Hadh Hars1 Hdac6 Hmgn1
Hoxd9 Hsd17b10 Hsd3b1 Hspa8 Hspe1 Htra1 Idh1 Idh3g Ifitm2 Ifitm3 Il5 Inha Ino80 Jak3 Laptm4b Ldhb Lgals1 Ly6e Mdh2 Mgp Mmd2 Mrpl52 Myl6 Myl9 Ndfip1
Ndufa1 Ndufb11 Ndufv3 Nedd8 Nenf Nme2 Nxf3 Oaz1 P4hb Pcolce Pdpn Pgam1 Pgd Pgrmc1 Polr2l Pomp Ppib Ppp1ca Prdx1 Prdx2 Psat1 Psma7 Psmb4 Psme1 Ptgr1
Pttg1ip Rbbp7 Rbp1 Rnh1 Romo1 Rpl10 Rpl10a Rpl11 Rpl14 Rpl17 Rpl18a Rpl19 Rpl23a Rpl27 Rpl27a Rpl28 Rpl3 Rpl34 Rpl35 Rpl36a Rpl39 Rpl4 Rpl6 Rpl7a Rpl8
Rplp1 Rplp2 Rps10 Rps12 Rps21 Rps23 Rps27a Rps5 Rps8 Rps9 S100a10 S100a11 Selenop Serping1 Sfxn3 Sin3b Slc25a4 Slc25a5 Snrpe Snx17 Acat2 Sparc Ssr2 Ssr3 Tax1bp3
Tle5 Tmbim6 Tmem176b Tmem184a Tmem86a Tmsb4x Tmx2 Ttc13 Tuba1a Tuba1b Tyrobp Uqcc5 Uqcr11 Uqcrh Vim

Down-regulated or lower (264):
Lyzl1, Txndc2, Ssmem1, Iqcf3, Ftmt, Lyzl6, Banf2, Noxred1, Cage1, Gk2, Chn2, Fam221b, H1f9, Lyar, Best1, Dnaaf1, Spink2, Morn5, Ldha, Spz1, Cfap263, Ift74, Gstm5, Hsf5, Asb17,
St6galnac2, Phkg2, Acot7, Hspb9, Ankrd61, Spam1, Prm1, Ddx20, Eqtn, Kif2b, Tmsb15a, Nudt4, Ccdc185, Spata24, Spmip10, Nlrp14, Cimip2a, Bbs5, Ptchd3, Lelp1, Rnaseh2a, Hmgb4, Nme5, Papolb, Catsper1,
Ldhc, Odf2, Marchf11, Crisp2, Fabp12, Tex35, Spata21, Cetn1, Tex29, Tssk2, Creb3l4, Pkib, Slc16a7, Ddi1, Upf3a, Dnajb7, Csnk1g2, Saxo4, Prss55, Mea1, Septin4, Prm2, Oscp1, Capstert, Adam5,
Phactr1, Hmox2, Stard6, Akap3, Haspin, Gsg1, Ubxn6, Cep57, Septin12, Tekt4, Fhl5, Atp8b3, Ttc29, Dmrtb1, Ccer1, Spata7, Capza3, Gtsf1l, Smim23, Tmem190, FAM183BP, Dnajc5b, Txndc8, Zbbx, Ccdc38,
Cdkn3, H2AFB1, Lrrc74a, Fbp1, Tnp2, Znhit1, Tomm20l, Acrv1, Cox6b2, Rnf151, Spata4, Pacrg, Efcab3, Asnsd1, Gstt4, Qrich2, Tcp11, Pgk2, Rnf133, Pigf, Galntl5, Tesk1, Mlf1, TSSK1A, Actl9,
H1f7, Prss58, Ak8, Sqor, Stat4, Dynlt5, Iqcf5, Zmynd10, Nme8, Ube2u, CSHL1, Syce1, Akap4, Ubqln3, Nt5c1b, Dkkl1, Mdh1b, Rnf139, Piwil1, Adam18, Gtsf1, Pgam2, Odf4, Cenpv, Cimip4,
Smco2, Acsbg2, Sord, Pih1d2, Pdilt, Phf7, Spata19, Atg9a, Rimbp3, Ccdc54, Mael, Cby2, Irgc, Spata33, Actg2, Cdc34, Adam32, Spaca1, Rangrf, Slc2a5, Lrrc34, Proca1, Ankrd42, Reep6, Spa17,
Cst8, Gtf2a1l, Haus1, Eid3, Ccdc70, Tekt2, Cfap69, Dynlrb2, Tnp1, Cabs1, Wdr64, Rsph1, Smcp, Garin3, Prps1l1, Trim36, Iqcf1, Lypd4, Izumo3, Spata1, Tent5c, Ccdc136, Odad4, Asrgl1, Spata6,
Pdcl2, Meig1, Tulp2, Morn2, Iqub, Scp2d1, Ldhal6b, Cfap36, Pudp, Kcne3, Svip, Pfn4, Slc22a16, Tcfl5, Ybx3, Myl10, Csnk2b, Garin2, Plaat5, Ttc39a, Gapdhs, Usp2, Ddx25, Oaz3, Tsnaxip1,
Chchd6, Ak7, Tsacc, Fam229b, Exoc6, Atp1a4, Spag6, Hspa1l, Dynlt2b, Garin1b, Adam2, Dis3l, Tbc1d21, Efhc1, Ptpmt1, Erich6, Nudt18, ZNRD1ASP, Catsperz, Tmem225, Pmfbp1, Dnajb13, Adad1, Prkcq, Fbxw10,
Tmco2, Cdrt4, Prr30, Hsbp1l1, Clgn, Enkur, ADAM3A, Ubr7, Ropn1l, Spem1, Aif1, Ift140, Cirsr, Sgf29

Set: DMRT1 KO MOUSE GSE27261 CREEDSID GENE 2740
Study: GSE27261
